Set: BRD-K98676510_N-[4-(1,1,1,3,3,3-hexafluoro-2-hydroxypropan-2-yl)phenyl]-5-pyridin-2-ylthiophene-2-sulfonamide_A549_6.0_h_10.0_um
Species: Homo sapiens
Database: Harmonizome dataset LINCS L1000 CMAP Signatures of Differentially Expressed Genes for Small Molecules
Set type: small molecule perturbation
Association: gene-small molecule associations by differential expression of gene following small molecule perturbation
Measurement: gene expression by L1000 assay

Increased expression (119):
- RAD9A (RAD9 checkpoint clamp component A)
- BZW2 (basic leucine zipper and W2 domains 2)
- TPST2 (tyrosylprotein sulfotransferase 2)
- NOSIP (nitric oxide synthase interacting protein)
- ARG2 (arginase 2)
- TXNIP (thioredoxin interacting protein)
- CDKN1C (cyclin dependent kinase inhibitor 1C)
- ALDH2 (aldehyde dehydrogenase 2 family member)
- RAB11FIP1 (RAB11 family interacting protein 1)
- SRD5A1 (steroid 5 alpha-reductase 1)
- MAOB (monoamine oxidase B)
- SST (somatostatin)
- CAP1 (cyclase associated actin cytoskeleton regulatory protein 1)
- PSPH (phosphoserine phosphatase)
- LTA4H (leukotriene A4 hydrolase)
- PBXIP1 (PBX homeobox interacting protein 1)
- DEPP1 (DEPP autophagy regulator 1)
- IGFBP5 (insulin like growth factor binding protein 5)
- RIMS3 (regulating synaptic membrane exocytosis 3)
- SLC38A1 (solute carrier family 38 member 1)
- G0S2 (G0/G1 switch 2)
- ZNF281 (zinc finger protein 281)
- AGT (angiotensinogen)
- FBLN5 (fibulin 5)
- CITED2 (Cbp/p300 interacting transactivator with ED-rich tail 2)
- POLB (DNA polymerase beta)
- VCAM1 (vascular cell adhesion molecule 1)
- SCPEP1 (serine carboxypeptidase 1)
- GNAI2 (G protein subunit alpha i2)
- WIPI1 (WD repeat domain, phosphoinositide interacting 1)
- PLIN2 (perilipin 2)
- TKTL1 (transketolase like 1)
- NBL1 (NBL1, DAN family BMP antagonist)
- OLFM1 (olfactomedin 1)
- VAMP1 (vesicle associated membrane protein 1)
- GMCL1 (germ cell-less 1, spermatogenesis associated)
- EPAS1 (endothelial PAS domain protein 1)
- SCD (stearoyl-CoA desaturase)
- TIMP3 (TIMP metallopeptidase inhibitor 3)
- PXDN (peroxidasin)
- PTPN1 (protein tyrosine phosphatase non-receptor type 1)
- SKAP2 (src kinase associated phosphoprotein 2)
- DUSP14 (dual specificity phosphatase 14)
- GSDMB (gasdermin B)
- SLC1A1 (solute carrier family 1 member 1)
- GPX3 (glutathione peroxidase 3)
- RRAGC (Ras related GTP binding C)
- CHI3L1 (chitinase 3 like 1)
- HECA (HECA ribonucleoprotein granule regulator)
- MAPKAPK3 (MAPK activated protein kinase 3)
- CORO1A (coronin 1A)
- NPC1 (NPC intracellular cholesterol transporter 1)
- RGS10 (regulator of G protein signaling 10)
- SPINT2 (serine peptidase inhibitor, Kunitz type 2)
- CPD (carboxypeptidase D)
- TSPYL5 (TSPY like 5)
- MACF1 (microtubule actin crosslinking factor 1)
- CA2 (carbonic anhydrase 2)
- CTH (cystathionine gamma-lyase)
- ESYT1 (extended synaptotagmin 1)
- MAPT (microtubule associated protein tau)
- HSPA1A (heat shock protein family A (Hsp70) member 1A)
- P4HA1 (prolyl 4-hydroxylase subunit alpha 1)
- CD4 (CD4 molecule)
- CXCL13 (C-X-C motif chemokine ligand 13)
- ICAM1 (intercellular adhesion molecule 1)
- TSPAN7 (tetraspanin 7)
- FOXO4 (forkhead box O4)
- HEBP1 (heme binding protein 1)
- ALDOC (aldolase, fructose-bisphosphate C)
- ACAD8 (acyl-CoA dehydrogenase family member 8)
- GLS (glutaminase)
- CRABP1 (cellular retinoic acid binding protein 1)
- 1060P11.3
- WDTC1 (WD and tetratricopeptide repeats 1)
- DNAJB1 (DnaJ heat shock protein family (Hsp40) member B1)
- PRSS3 (serine protease 3)
- CALM1 (calmodulin 1)
- PIP4K2C (phosphatidylinositol-5-phosphate 4-kinase type 2 gamma)
- HAL (histidine ammonia-lyase)
- NSG1 (neuronal vesicle trafficking associated 1)
- TMEM176A (transmembrane protein 176A)
- CTSA (cathepsin A)
- MAN1A1 (mannosidase alpha class 1A member 1)
- UCP2 (uncoupling protein 2)
- ASMTL (acetylserotonin O-methyltransferase like)
- DYRK3 (dual specificity tyrosine phosphorylation regulated kinase 3)
- MAP1LC3B (microtubule associated protein 1 light chain 3 beta)
- MLF1 (myeloid leukemia factor 1)
- PLA2G15 (phospholipase A2 group XV)
- ITPR1 (inositol 1,4,5-trisphosphate receptor type 1)
- BACE2 (beta-secretase 2)
- IRF7 (interferon regulatory factor 7)
- CYB5R1 (cytochrome b5 reductase 1)
- L1CAM (L1 cell adhesion molecule)
- FAM117A (family with sequence similarity 117 member A)
- CYFIP2 (cytoplasmic FMR1 interacting protein 2)
- LIMA1 (LIM domain and actin binding 1)
- STX7 (syntaxin 7)
- TMEM176B (transmembrane protein 176B)
- INSR (insulin receptor)
- ITM2A (integral membrane protein 2A)
- CCNG2 (cyclin G2)
- STXBP1 (syntaxin binding protein 1)
- CLDN5 (claudin 5)
- RARRES2 (retinoic acid receptor responder 2)
- SERPINB9 (serpin family B member 9)
- BSG (basigin (Ok blood group))
- GAS6 (growth arrest specific 6)
- DCN (decorin)
- FUCA1 (alpha-L-fucosidase 1)
- C14orf132 (chromosome 14 open reading frame 132)
- SPTAN1 (spectrin alpha, non-erythrocytic 1)
- TNS1 (tensin 1)
- ACOT7 (acyl-CoA thioesterase 7)
- PEG10 (paternally expressed 10)
- TMSB15A (thymosin beta 15A)
- CCL20 (C-C motif chemokine ligand 20)
- BNIP3L (BCL2 interacting protein 3 like)

Decreased expression (118):
- DDX10 (DEAD-box helicase 10)
- MAGEA3 (MAGE family member A3)
- TIMM13 (translocase of inner mitochondrial membrane 13)
- QKI (QKI, KH domain containing RNA binding)
- PDGFC (platelet derived growth factor C)
- TSEN2 (tRNA splicing endonuclease subunit 2)
- COL18A1 (collagen type XVIII alpha 1 chain)
- IGFBP6 (insulin like growth factor binding protein 6)
- RRS1 (regulator of ribosome synthesis 1)
- RCN1 (reticulocalbin 1)
- ID1 (inhibitor of DNA binding 1)
- AKAP8 (A-kinase anchoring protein 8)
- ALCAM (activated leukocyte cell adhesion molecule)
- CYP24A1 (cytochrome P450 family 24 subfamily A member 1)
- BCLAF1 (BCL2 associated transcription factor 1)
- CCL2 (C-C motif chemokine ligand 2)
- PIR (pirin)
- ATF1 (activating transcription factor 1)
- SLC7A11 (solute carrier family 7 member 11)
- AKR1C3 (aldo-keto reductase family 1 member C3)
- SLC47A1 (solute carrier family 47 member 1)
- EIF4A1 (eukaryotic translation initiation factor 4A1)
- SFRP1 (secreted frizzled related protein 1)
- HOPX (HOP homeobox)
- COL4A6 (collagen type IV alpha 6 chain)
- AKR1C1 (aldo-keto reductase family 1 member C1)
- NAV3 (neuron navigator 3)
- HDDC2 (HD domain containing 2)
- IRS1 (insulin receptor substrate 1)
- IGHM (immunoglobulin heavy constant mu)
- SLCO1B3 (solute carrier organic anion transporter family member 1B3)
- UCK2 (uridine-cytidine kinase 2)
- PDGFA (platelet derived growth factor subunit A)
- UPK1B (uroplakin 1B)
- S100P (S100 calcium binding protein P)
- APOL1 (apolipoprotein L1)
- CYREN (cell cycle regulator of NHEJ)
- STEAP1 (STEAP family member 1)
- MMP7 (matrix metallopeptidase 7)
- POLE2 (DNA polymerase epsilon 2, accessory subunit)
- LCN2 (lipocalin 2)
- ODC1 (ornithine decarboxylase 1)
- MAGEA6 (MAGE family member A6)
- CCND1 (cyclin D1)
- EMP3 (epithelial membrane protein 3 (MAM blood group))
- ARPP19 (cAMP regulated phosphoprotein 19)
- DKK1 (dickkopf Wnt signaling pathway inhibitor 1)
- COL4A5 (collagen type IV alpha 5 chain)
- RRP12 (ribosomal RNA processing 12 homolog)
- DHRS7 (dehydrogenase/reductase 7)
- PIP (prolactin induced protein)
- SALL1 (spalt like transcription factor 1)
- MSL1 (MSL complex subunit 1)
- GRWD1 (glutamate rich WD repeat containing 1)
- NFE2L2 (NFE2 like bZIP transcription factor 2)
- GNL3L (G protein nucleolar 3 like)
- SUV39H1 (SUV39H1 histone lysine methyltransferase)
- NBN (nibrin)
- AKR1B10 (aldo-keto reductase family 1 member B10)
- VGLL4 (vestigial like family member 4)
- EFS (embryonal Fyn-associated substrate)
- SORD (sorbitol dehydrogenase)
- CA12 (carbonic anhydrase 12)
- ANXA1 (annexin A1)
- UBE2E3 (ubiquitin conjugating enzyme E2 E3)
- CKAP4 (cytoskeleton associated protein 4)
- MYOF (myoferlin)
- JADE2 (jade family PHD finger 2)
- FNDC3B (fibronectin type III domain containing 3B)
- IGHD (immunoglobulin heavy constant delta)
- PLK1 (polo like kinase 1)
- CXCL8 (C-X-C motif chemokine ligand 8)
- LAMC1 (laminin subunit gamma 1)
- EREG (epiregulin)
- KYNU (kynureninase)
- PHLDA1 (pleckstrin homology like domain family A member 1)
- FOSL1 (FOS like 1, AP-1 transcription factor subunit)
- GCLM (glutamate-cysteine ligase modifier subunit)
- S100A10 (S100 calcium binding protein A10)
- PIK3R1 (phosphoinositide-3-kinase regulatory subunit 1)
- ENC1 (ectodermal-neural cortex 1)
- TSKU (tsukushi, small leucine rich proteoglycan)
- SMAD3 (SMAD family member 3)
- KEAP1 (kelch like ECH associated protein 1)
- PDHX (pyruvate dehydrogenase complex component X)
- MLLT11 (MLLT11 transcription factor 7 cofactor)
- AKR1C2 (aldo-keto reductase family 1 member C2)
- KRT7 (keratin 7)
- EDN1 (endothelin 1)
- SPRY2 (sprouty RTK signaling antagonist 2)
- GABPB1 (GA binding protein transcription factor subunit beta 1)
- MUC5B (mucin 5B, oligomeric mucus/gel-forming)
- EPN2 (epsin 2)
- FBN2 (fibrillin 2)
- GPX2 (glutathione peroxidase 2)
- ALDH1A3 (aldehyde dehydrogenase 1 family member A3)
- PARVB (parvin beta)
- HOXA10 (homeobox A10)
- SOX17 (SRY-box transcription factor 17)
- MAFF (MAF bZIP transcription factor F)
- S100A12 (S100 calcium binding protein A12)
- MLPH (melanophilin)
- GEMIN4 (gem nuclear organelle associated protein 4)
- ALDH3A1 (aldehyde dehydrogenase 3 family member A1)
- WNT5A (Wnt family member 5A)
- AGR2 (anterior gradient 2, protein disulphide isomerase family member)
- PAICS (phosphoribosylaminoimidazole carboxylase and phosphoribosylaminoimidazolesuccinocarboxamide synthase)
- NRIP1 (nuclear receptor interacting protein 1)
- RGS5 (regulator of G protein signaling 5)
- DUOX2 (dual oxidase 2)
- TLCD3A (TLC domain containing 3A)
- SENP6 (SUMO specific peptidase 6)
- TFF1 (trefoil factor 1)
- PDGFRA (platelet derived growth factor receptor alpha)
- NOP16 (NOP16 nucleolar protein)
- CBR3 (carbonyl reductase 3)
- CDH2 (cadherin 2)
- MAPK6 (mitogen-activated protein kinase 6)
